Organism: Homo sapiens
Source: Enrichr library LINCS L1000 Chem Pert
Set type: genes differentially expressed after treatment with a drug or compound
Resource: https://clue.io/

Up-regulated or higher (24):
BMP10, SLC14A2, CYP51A1, CNOT8, KLHL26, CNOT3, PROS1, DMWD, EPOR, FRS2, PARD3, PLXNA1, CCDC40, BCR, APBA1, IFI44L, C1orf35, ACTL7A, AK2, ASAP3, ATP2B1, ZNF83, CLDN15, ELP4

Down-regulated or lower (8):
- ARL1 (ARF like GTPase 1)
- CIZ1 (CDKN1A interacting zinc finger protein 1)
- CLTA (clathrin light chain A)
- DEPDC1 (DEP domain containing 1)
- ITCH (itchy E3 ubiquitin protein ligase)
- ITGB3BP (integrin subunit beta 3 binding protein)
- RB1 (RB transcriptional corepressor 1)
- WASHC3 (WASH complex subunit 3)

Gene list: CPC011 VCAP 24H-clotrimazole-10.0
